Gene list: Non-Neuronal Olfactory Covid-19-Associated Scrna-Seq GSE151346 1
Species: Mus musculus
Database: Enrichr library RNAseq Automatic GEO Signatures Mouse
Study: GSE151346
Set type: genes differentially expressed between conditions of a GEO RNA-seq study

Up-regulated or higher (250):
Ttc41, Taf11, Prdx6, Kcnh6, Kbtbd4, mt-Nd4l, Arl2, Atp6v0a4, Hnrnpab, Pelo, Rpl35, Sap18b, Rpn1, Rpl28-ps1, Gm7536, Gm4366, Chchd5, Tsen34, Rpl17-ps8, Gm8055, AU021092, Rsph3a, Fam107a, Muc2, Pisd-ps2,
Gm5776, Rpl31-ps8, Rpl19, Sorbs1, Or4k15, Adrb2, Rpl17, Frmd4a, Slc5a11, Gm7666, Gm6063, Pcdha4b, Exoc3l4, Or4k2, Gm4294, Mrgbp, Jarid2, Gm10705, Ndufb4c, Card19, Rbmxl1, Rps13-ps2, Hey1, Rpsa-ps10, Rrp36,
Sertad3, Cpsf7, Gm4459, Setd6, Gm12696, Nudt2, Rps27a-ps2, Ier2, Erh, Eif2b3, Cimip4, Arpc1a, Unc5c, Gm10288, Dab2, Bmp5, Amd-ps4, Bnipl, Gm8783, Acadm, Gm4332, H2ac18, Avp, Cnn3, Nutf2-ps1,
Ndufa8, Prss36, Lnx1, Ptges3-ps, Gm5148, Gm44212, Rpl36-ps3, Aox2, Or2bd2, Cog1, Gm12459, Prl8a1, Rpl21-ps8, Gm13038, Rpl9-ps6, Rpl15-ps3, Tpt1-ps3, Arhgap40, Hnrnph1, Mccc2, Gm10163, Qdpr, Hdac2, Or8b57, Gm9843,
Tmem265, Pigf, Actg1, Mrpl23-ps1, RP23-179K7.3, Lbhd1, Thrsp, Srd5a2, Pltp, Cryl1, Gm10145, Abracl, Tatdn1, Gm4204, Cdkn2c, Or4e2, Gm14494, Banf1, GM10025, Tmem254, Or2t29, Gabarap, Gm10076, Mrpl11, Gm13378,
Gm15798, Uba52, Gm14686, Gm5641, Gpr135, Psenen-ps, Gm10293, Gm10073, Gm16415, Pdcd5-ps, Gm13015, Gm7488, Endog, Ftcd, Sec14l3, Ccdc85b, Coa3, Pcdhac2, Kcnj13, 2410002F23Rik, Gm3020, Nphs1, Spata25, Slc27a1, Cmss1,
1700067K01Rik, Pepd, Rpl27a-ps4, Dhps, Gm16867, 3110040N11Rik, Tmod1, 2610005L07Rik, S100a16, Gm15501, Chil5, Gm13493, Snhg11, Vps37c, Gldn, GM43518, Gm37388, Fmo1, Slco1a6, Mapt, Gm2546, Spmap2l, Pkig, Gm8113, Cnbd2,
Il17b, Chia1, Trmt112-ps2, Rpl10a-ps1, Gm13303, Fam184b, Gsta2, Serhl, Dapp1, Wdr13, Eef1e1, Gm14719, Styx, Pgk1, Tspan31, Skp1, Or2t1, Gm13835, Itpa, Ly6k, 1810055G02Rik, Wls, Bdh2, H3c6, 5830417I10Rik,
Pigb, Gm45062, Rpl10-ps1, Gm15801, Slc14a1, Tnfsf13, Pisd-ps1, Sbno2, Rrp12, Gm42420, Lman1, Gm10108, Fam120c, Rimbp2, Gm43110, Sft2d1rt, Aurkaip1, Gm10409, Rpl27-ps3, Angptl6, Adam28, Ddb2, Gm4149, Gm10157, Ptger3,
Cep85, Rps6-ps4, Ubb, Dpys, Gm15542, Or2j6, Pign, Rps23-ps1, Rpl10-ps6, Xcl1, Cd69, Gm21811, Alad, Upb1, Gm10193, Hs3st6, Rps7, Gm44419, Gm14046, Rpl39-ps1, Mif, Mrps34, Gm7393, Csnk2a1-ps3, Dynlt1b

Down-regulated or lower (250):
Gm8797, Grik4, Lypla2, Sez6, Gm5528, Gm11249, Ly6h, Cspg5, Rps23, Slc6a1, Dnm3, Speg, Cox7c-ps1, Gm27029, Gm11225, Prex2, Ndufa1, Gm11434, Pias4, Mn1, Gm8624, Cbx6, Gm14633, Snrpa, Asl,
Noct, Gm12846, Zbtb45, Galntl6, Morn4, Psap, Gm44024, Psma3, Gm21596, Rpl10a, Nr1h2, Cldn19, Arpc3, Eif1ad19, Gm27046, Eva1c, Obox3, Gm19202, Gm5857, Nox1, Wdr6, Gm15151, Nr1d1, Snrpn, Mei4,
Rab6b, D630003M21Rik, Foxj1, Eml2, Tmem106c, Gm13492, Gal3st3, E2f4, Gm14747, Oaz3, Alg2, Laptm4a, Gm5100, Ercc2, Sdr39u1, Gm4760, Lamp1, AW822252, Gm20656, Gm12503, Scn1a, Ncoa2, Gm5459, Gm12792, Smco1,
Sf3b4, Pnpla2, Rps19-ps3, Arpc1b, Rps13, Ripor2, Siglecl2, Rpl30-ps2, Zfp260, 9030612E09Rik, Gm15807, Glcci1, Rad9a, Drap1, Tzmp1, Gm13423, Rtn1, Iqsec1, Gpx4, Rps6, Deptor, Calb1, Abhd16a, Trappc3, Zbtb44,
Ppm1g, Prmt1, Gm6023, Rhoq, Col4a3, Mrpl22, Gm13611, Rnaset2a, Zfp975, Dnajb6-ps, Elp2, Prim2, Ctxn1, Gm14324, Gsk3a, Rbm45, Map1lc3a, Gm13340, Gm7609, RP23-154H18.2, Gm15725, AI593442, Gm42845, Gm11979, Brpf1,
Gm15400, Rpl7-ps9, Lrrc8a, Rpl15, Pllp, Rsph3b, Pecam1, Csnk2a1, Efna3, Ulk4, Traf4, Ppp5c, Gm5764, Stab1, Rps15a-ps1, Gm7337, Psmb7, Cimip2a, Rpsa, Eif5a, Pax8, Gm13815, Gm37009, Gm44533, Rpl28-ps2,
Hoxb1, Calb2, Stx1a, Rpl5, Psmd13, Rorb, Tmbim1, Gm6733, Rpl18a-ps1, Pgk1-rs7, Klc2, Rps11-ps2, Gm5845, Ccdc50-ps, Get3, Gm15304, GM17711, Uchl1, Gm5315, Pcdha4, C5ar2, AC245272.1, Gm44487, Igf2bp3, Neu3,
Gm8302, Fam131c, U2af1, Rps19-ps9, Scn2b, Aamp, Gm14650, Rhox8, Cyp2u1, Ptp4a3, Hyou1, Gm37108, Tle5, Znrf3, Ppp2r5b, Gm7882, Gm4986, Bnip3l-ps, Rps24-ps3, Gm11478, Gm10269, Gm7670, Lingo1, Epn1, Ndufb4,
Gm5766, Csnk2b, Wdr89, Csmd2, Ybey, GM26741, B3gnt8, Ddx39b, Rpl13a-ps1, Pde11a, Tnfrsf26, Gm17430, Abhd8, Rpl27, Tomm6, Atg7, Pafah1b3, Dusp23, Dpf1, Atp5mc2, Gm42857, Rpl17-ps5, Acad12, GM43796, Rps23-ps2,
Trim65, Gm29013, Dnaja1, Vcf1, Lipe, Them6, Stoml3, Rpl19-ps11, Frmpd3, Gm5575, Fndc5, Naa12, Nlgn1, Gm28911, Gm19194, Mid1ip1, Rps2-ps10, Il20rb, Syndig1l, Gm15536, Adck2, Crispld2, Gm9143, Dhrs4, Ppm1h
